Organism: Homo sapiens
Source: Enrichr library LINCS L1000 Chem Pert
Set type: genes differentially expressed after treatment with a drug or compound
Resource: https://clue.io/

Up-regulated or higher (72):
- AASS (aminoadipate-semialdehyde synthase)
- ADCY2 (adenylate cyclase 2)
- ADD3 (adducin 3)
- ADH5 (alcohol dehydrogenase 5 (class III), chi polypeptide)
- AK2 (adenylate kinase 2)
- ALG12 (ALG12 alpha-1,6-mannosyltransferase)
- APEH (acylaminoacyl-peptide hydrolase)
- AQP1 (aquaporin 1 (Colton blood group))
- ARID5A (AT-rich interaction domain 5A)
- ASRGL1 (asparaginase and isoaspartyl peptidase 1)
- ATP2B1 (ATPase plasma membrane Ca2+ transporting 1)
- ATP2B3 (ATPase plasma membrane Ca2+ transporting 3)
- AURKA (aurora kinase A)
- BCLAF1 (BCL2 associated transcription factor 1)
- C1QA (complement C1q A chain)
- C5 (complement C5)
- CA14 (carbonic anhydrase 14)
- CAPZA2 (capping actin protein of muscle Z-line subunit alpha 2)
- CARMIL1 (capping protein regulator and myosin 1 linker 1)
- CCDC106 (coiled-coil domain containing 106)
- CCL25 (C-C motif chemokine ligand 25)
- CD244 (CD244 molecule)
- CDH3 (cadherin 3)
- CEP76 (centrosomal protein 76)
- COL8A2 (collagen type VIII alpha 2 chain)
- CTF1 (cardiotrophin 1)
- CUL4B (cullin 4B)
- DDX31 (DEAD-box helicase 31)
- DNAH3 (dynein axonemal heavy chain 3)
- DNAI2 (dynein axonemal intermediate chain 2)
- ENTREP3 (endosomal transmembrane epsin interactor 3)
- FAM149B1 (family with sequence similarity 149 member B1)
- FBLN2 (fibulin 2)
- FBXL12 (F-box and leucine rich repeat protein 12)
- FERMT2 (FERM domain containing kindlin 2)
- FRMPD1 (FERM and PDZ domain containing 1)
- GABBR2 (gamma-aminobutyric acid type B receptor subunit 2)
- GAL3ST1 (galactose-3-O-sulfotransferase 1)
- GPC1 (glypican 1)
- GRID2 (glutamate ionotropic receptor delta type subunit 2)
- GRIK1 (glutamate ionotropic receptor kainate type subunit 1)
- GZMA (granzyme A)
- HEMK1 (HemK methyltransferase 1, mitochondrial release factors N(5)-glutamine)
- HOMER2 (homer scaffold protein 2)
- HSD17B11 (hydroxysteroid 17-beta dehydrogenase 11)
- IL22RA1 (interleukin 22 receptor subunit alpha 1)
- JPT2 (Jupiter microtubule associated homolog 2)
- JUN (Jun proto-oncogene, AP-1 transcription factor subunit)
- KNG1 (kininogen 1)
- LAP3 (leucine aminopeptidase 3)
- MAIP1 (matrix AAA peptidase interacting protein 1)
- MIR9-1HG (MIR9-1 host gene)
- MNAT1 (MNAT1 component of CDK activating kinase)
- NALF1 (NALCN channel auxiliary factor 1)
- PIN1 (peptidylprolyl cis/trans isomerase, NIMA-interacting 1)
- PPP1R14B (protein phosphatase 1 regulatory inhibitor subunit 14B)
- RTN3 (reticulon 3)
- SH3BP5 (SH3 domain binding protein 5)
- SNCA (synuclein alpha)
- STX1A (syntaxin 1A)
- TCERG1 (transcription elongation regulator 1)
- TCF12 (transcription factor 12)
- UBQLN2 (ubiquilin 2)
- UBR7 (ubiquitin protein ligase E3 component n-recognin 7)
- UTP14A (UTP14A small subunit processome component)
- XK (X-linked Kx blood group antigen, Kell and VPS13A binding protein)
- ZNF148 (zinc finger protein 148)
- ZNRF4 (zinc and ring finger 4)
- ZWILCH (zwilch kinetochore protein)
- ZWINT (ZW10 interacting kinetochore protein)
- ZXDB (zinc finger X-linked duplicated B)
- ZXDC (ZXD family zinc finger C)

Down-regulated or lower (48):
ABCC6 ABCC8 ABHD2 ADCY2 ADK ALOX5 ANK2 ANXA11 ARHGAP25 ASPH ATP6V0A1 ATP6V0E1 ATP8B4 ATRN AVEN C6orf62 CACNB1 CDH10 CELA2B CEP85 CIB2 COL6A2 CTTN DCAF7 DEGS1
DLK2 EED ELSPBP1 FEZ2 FKBP4 GRB10 H2AC11 HBS1L HCG4B HROB MAST2 NALF2 NIBAN1 NOP14-AS1 NOSIP NTRK2 OLFML2B OR10J1 PLEKHM1 STAT5B TIMM17B TOR1A TP53BP2

Gene list: CPC006 SW620 6H-BRD-K64642496-40.0
